Organism: Homo sapiens
Source: Harmonizome dataset Tahoe Therapeutics Tahoe 100M Perturbation Atlas
Set type: drug perturbation
Association: gene-drug perturbation associations by differential expression of gene following drug perturbation
Measurement: gene expression by RNA-seq

Increased expression (100):
MAP4K4 FNDC3B KYNU HSP90AA1 ERRFI1 NFAT5 FNDC3A RIGI ABTB2 RBM39 YWHAZ AKAP12 TBC1D8 ASPH MYO10 LIMCH1 EGFR SMYD3 HSP90B1 DST RERE KCNMA1 LRMDA HSPA8 FAT1
PDE10A SPTBN1 VCL ANO6 TCF7L2 PAPOLA SERPINE1 ADAMTS6 EFNA5 VMP1 SMAD3 HNRNPA2B1 NABP1 DCBLD2 ARHGAP5 SPATS2L ANXA2 MED13L CD44 ATP13A3 ASAP1 PPP1R15A DNAJC15 UBR5 PDXDC1
CD55 VOPP1 DDX60 APP HMGA2 FXR1 THSD4 GCLC CYP3A5 MAL2 OXR1 TES TAF15 TSC22D1 KPNB1 USP9X TRPC4AP ERBB4 HSP90AB1 BCL6 IFIH1 UBE2E2 TOX3 KMT2E HIVEP2
DNAJC10 MAST4 BAZ1A PHLDB2 ALCAM HNRNPU DSCAM ERN1 CWF19L2 YTHDC1 NALF1 EHBP1 ANXA5 ECT2 ZSWIM6 ARHGAP26 MBNL1 AFF1 SLC38A2 ZBTB20 NAMPT RASA2 SCAF11 WWOX RAP1B

Decreased expression (100):
ATP2C2, BACE2, CEMIP, ATOSA, FTH1, KRT17, ERO1A, SLC24A3, GAPDH, LAMC2, PTPRM, CEACAM5, ANTXR2, IGFBP3, STC1, LMO7, TPT1, ITGA2, RB1CC1, SVIL, PITPNC1, SLC7A2, LAMB3, CAPN2, RAI14,
BMPR2, CSTB, ABHD17C, PPP2R2C, LRRFIP1, NPEPPS, SREBF2, MUC16, CATSPERB, SOS2, CLMP, RPL19, SMURF1, NT5C2, FOXO3, RCOR1, S100A9, ARHGEF4, NDRG1, RBCK1, ITGB4, GPC6, MCL1, TMSB10, ZMYND8,
BTBD10, MTUS1, CCNI, THOC2, IRS2, AFF4, ITCH, SHB, HLA-B, MRPS6, MAP3K20, ITGA3, OBSCN, NHSL1, SMCHD1, MDM2, BTG1, SBF2, SAMD4A, RREB1, RBM47, DIAPH1, SOX4, KLF6, SYNE2,
WASF2, P4HA1, AKAP9, USP53, MAN2A1, EPSTI1, AGAP1, FTL, RALGAPA1, VIM, TBC1D5, CDK14, DOCK4, TM4SF1, RAD51B, RPLP1, H3-3B, BAZ2B, CA2, LGALS3, SAMD5, PAG1, PITPNM2, PTPRE, INPP4B

Set: Berberine (chloride hydrate)_NCI-H2122
Berberine (chloride hydrate) perturbation in NCI-H2122 cell line (Tahoe Therapeutics)
